Organism: Homo sapiens
Source: Harmonizome dataset LINCS L1000 CMAP Chemical Perturbation Consensus Signatures
Set type: small molecule perturbation
Association: gene-small molecule associations by differential expression of gene following small molecule perturbation
Measurement: gene expression by L1000 assay

Increased expression (271):
DDIT3, PDHX, ZBTB24, ABCA3, MICAL1, MTUS1, TBC1D8, TBCD, ACVRL1, GADD45B, BMPR2, PECR, CRLF2, FAM174B, CYB561, CLPB, ETV4, EPHB4, FBXW2, DRAM1, SIGIRR, PRR15L, CSNK1G2, TMEM53, WDTC1,
ARIH1, NOAZFP, NPAS2, SCARB1, PSME3, CLDN11, SCAMP4, CD151, TMEM131L, FNDC11, CATSPERZ, SLC5A5, CACNA2D2, MAP3K11, PLAG1, LRRC8D, CTDSPL, SH3BP4, KIAA0040, TMEM132A, ARHGEF10, COPS7B, SCLY, PIDD1, YTHDC2,
CTBP2, PPDPF, SF3A2, REEP4, SAC3D1, NBR1, ESRRA, ADGRL1, INCENP, INTS1, SBNO2, ENG, MCM3AP, HDAC9, CD93, SMPD2, PLXND1, RIMBP2, LRFN4, SUOX, GRPR, DGKZ, WWC1, DUSP14, BECN1,
LINC03124, LENEP, PDLIM2, TFCP2L1, EFCC1, GDF3, DHX58, NSD1, AGER, LYZL6, PRSS12, FKBP10, SIPA1, RUNX3, MMP24, POLR2E, PARVB, CACNB3, IL15, ZNF408, ZNF638, TNK2, PTCH2, BCL9, ETV5,
RBCK1, PNPO, MIER2, PTTG1IP, FBXL7, FGFR2, CXADR, SRD5A1, WNT10B, DDX41, GSK3A, AQP5, SYNPO, PLA2G6, LIMK2, POLRMT, ADAM11, AGFG1, TRAPPC12, TNFSF4, SIGLEC1, CYB5R2, COMMD9, UFM1, RHOG,
PRAMEF11, CNOT6, GP9, ZNF580, RMND5B, RAB17, EXT1, PCNX2, PSIP1, MCPH1, JAG2, SMARCA5, ZNF263, ARFIP1, CHST1, ANKEF1, PRKCI, CCNF, HLA-DQB2, LDB1, PCDH1, NCOR1, SCTR, CA5BP1, CHCHD7,
SGSH, RANBP2, KRT81, CRIM1, USP39, YEATS2, THAP4, LPO, TSSC4, ZGPAT, CHD3, TKFC, PAFAH2, ZYX, PPM1G, NGRN, SMAD3, CHSY1, FBXL18, GOLGA2P5, GNPTAB, RFX5, IL13RA1, PNPLA6, ADGRB2,
ERBB3, FCN3, UBA5, KBTBD4, HOXB1, TEAD4, FOXH1, LRPPRC, TBC1D9B, NECTIN3, TUG1, FDXR, CST5, E4F1, ENTPD6, CDIP1, SH2D4A, ATN1, IL17B, THAP9-AS1, SLCO1B3, IMPDH1, APBA3, WWC3, MOGS,
AGBL5, EDC4, RBM8A, SMG6, SUSD4, PGRMC2, DIAPH2, SCN8A, ARHGAP33, RAB11A, GSTA3, IL23A, ANK3, TNFRSF10B, KHK, PIP5K1C, CALML5, PRKACA, TENM3, FBXO21, CEP164, NEIL1, ALDH3B2, QSER1, SLC68A1,
SLC35F6, MGST2, RANBP17, ZNF668, NPM3, ZNF544, RASSF7, TNFRSF10D, KANSL3, ACTN4, DDX19A, RAP1GAP2, KLC2, ST8SIA5, EBI3, RORB, SLC34A2, ATG3, CDC25B, ZNRD2, ASPHD1, MEGF6, ALLC, CRYBG1, SSTR1,
MXD3, RNF8, RNF10, RNPEPL1, CCNK, POGLUT1, POU5F1B, IL17RC, TMCO6, KIF2C, TMEM120B, ABO, PGAP2, DDB2, NBEAL2, AP2M1, PRM1, XAF1, CHAF1A, GTPBP3, RASIP1

Decreased expression (207):
MANF, ZNF430, H2BC12, SPP1, FZD1, CPA3, MYL12B, VPS35, PLCXD1, ACTR10, PLTP, EIF3I, CRYAB, FMOD, GALNT12, BEND5, ZNF117, NDUFB4, EIF1B, ZNF91, SH3GL2, SPATA7, PDIA4, TENT5A, IL33,
SCRG1, RTRAF, COQ3, BBOF1, RANBP1, DCTN3, ZCCHC4, DDOST, GJA4, TNFAIP6, JAG1, PDCL, TEFM, UFD1, STX7, FAM162A, MYH11, SDC2, TCN1, CD84, SNRPF, PHB2, CDYL, GFAP, TPSAB1,
ZNF253, ZNF493, ZNF135, GCK, CSF1, USE1, ZNF224, CEP43, ZNF250, LMBRD1, ZNF165, DLX5, FH, LAMC2, SLA, MTERF1, VPS50, PPP1R11, DNAJC1, RFXAP, HS3ST1, F13A1, SNX3, CCR6, CEP295,
ITM2A, KLF2, SEPTIN7, ZNF143, ATP1A2, SERPINB8, NDUFS4, SCN3A, MS4A4A, BMP5, CDO1, IQCK, RHEBP1, ZNF529, ZBTB43, ATP5MG, RETN, CEBPB, TPMT, DNAJA2, MMP9, KANSL1L, RPL9, TAF1A, TMEM260,
CSN1S1, PAPPA2, ERP44, ZNF274, GGH, SMIM8, E2F5, KLF3-AS1, ATP5F1E, SELENOP, ERGIC3, RPS13, PCOLCE2, FBLN2, MLXIPL, METTL2B, EDNRA, IFT74, COCH, MYL12A, FCRL2, SDHB, SEC61A2, DGKI, MSANTD2,
CSF2, MAP3K8, RELN, CCT5, SLC2A1, UNC50, GPX3, NHLH2, COL4A4, ZFP30, MIR9-1HG, RPS25, NCOA3, ACYP2, CLIC1, PDPN, DCTPP1, NDUFB2, HAMP, ARPC5, C3AR1, ATP6V1D, S100B, LSM2, PSMA7,
FGF9, GPM6A, RPL38, CRBN, MSX1, PLA2G5, SNAPC1, POLR2J, DLGAP1, WNT2B, ALOX5AP, EPS8, PSMB7, TNMD, PRSS8, CCL21, PQBP1, RPAP2, FOXG1, SCN1A, ZNF345, SPATA2, PNRC1, PLN, CCDC30,
SYNDIG1, KLF9, CCNB1, SALL1, ZBED8, ENTPD3, METTL5, MATCAP2, WTAP, DIS3, GTF2H5, MRAP, ARPC3, MYOZ3, CCT4, NAP1L3, FUT9, HINT1, APEX1, RAB7A, PAIP1, SRRM1, LAMTOR5, SRSF5, ZNF273,
INSL5, EBF2, COMMD8, NT5C2, DPY19L2P2, CDK1, ADCY8

Set: BRD-K28885073
